Gene set: COL8A1
Species: Homo sapiens
Database: Harmonizome dataset LINCS L1000 CMAP CRISPR Knockout Consensus Signatures
Description: collagen, type VIII, alpha 1. This gene encodes one of the two alpha chains of type VIII collagen. The gene product is a short chain collagen and a major component of the basement membrane of the corneal endothelium. The type VIII collagen fibril can be either a homo- or a heterotrimer. Alternatively spliced transcript variants encoding the same protein have been observed. [provided by RefSeq, Dec 2011] (NCBI Entrez Gene Database, 1295)
Link: https://ncbi.nlm.nih.gov/gene/1295
Set type: gene perturbation
Association: gene-gene associations by differential expression of gene A following perturbation of gene B
Measurement: gene expression by L1000 assay

Increased expression (250):
DKK1 COL15A1 SPINK1 FRZB LSM5 COL14A1 RTN2 ASPN POSTN TSPAN8 AMIGO2 SLC38A1 GNAS CXCL14 CHAC1 INHBB C3 ACTG2 ARHGAP29 F2RL1 SLC30A1 TPPP3 FABP4 IRS1 CADM1
JCHAIN PLN GEM TMEM70 APOD NPY1R GPX2 ACTA1 ALOX5 CILP TNNT1 ADGRF5 ZBTB18 GREM1 SNAI2 IGFBP5 S100A10 PID1 ZFPM2 ABHD3 HS2ST1 FILIP1L PPP3CA PKIA PLAAT3
ID1 CKM SCGB1D2 CFD TM4SF1 ADO SLC20A1 MYL1 SLN PCP4 EVI2A MB IGF2BP3 KLHL41 CCNA2 PAN2 TNNI2 SERPINA1 TOB1 ENO3 CLIC5 SPTSSA SMPDL3A PFDN4 EFEMP1
GALNT3 FBLN1 FZD6 ARNT2 MIR22HG PDLIM3 DPYSL2 MXRA5 AGT HSD17B2 TMED5 MYL2 TTN SGK1 TMEM158 PLK2 DDAH1 COL5A2 TFF3 TNNC2 CD36 CD55 SGCE LUM ACSL5
LGALS4 CST1 CDH1 MAPK6 RRS1 MYL11 FABP1 HEPH CPE CCN2 MFAP4 TNNI1 TGFBI HHEX GGCT MMP11 PLA2G2A ACTA2 IDE MAGEA3 PLPP2 MARCKS GRK5 HSPA6 GSTM3
MYOT CSRP3 PHLDA1 HBB CCL2 F13A1 CCNG2 EPB41L4B DEFA5 SLC19A2 CRISP3 SNX7 ABCD3 MPZL2 NELL1 HSPA1A PLPP1 MYH11 DMAC2L APOB TFPI2 HMGN3 SPARCL1 SUN1 TACSTD2
SCGB2A2 METTL5 MYH2 DES FBLN2 CTSH FN1 SDCBP PPA1 COXFA4 ADGRL4 BMP4 ANGPTL2 MOB4 SNAP23 CRYZ PTPN3 EGR2 ID3 PODXL COL10A1 ATP2A2 OSBPL10 OSBPL3 CAPZA2
UCP2 TSPAN7 ADGRG6 THY1 RRAGA C4BPB PLIN2 CLEC2B VPS26A LMO2 DCPH1 MICAL2 SCAND1 TESC GULP1 MET GCH1 GSTA1 TNNC1 PSMD6 MNAT1 PDLIM5 EGR3 PSMA7 RTN1
TAGLN PLEKHB1 FCGBP AASDHPPT CCL21 HLA-DOB THBD ADH1B LRRC17 GADD45A NUAK1 PPARG OLA1 ADAM9 RABGGTB LY96 CRISPLD2 NID1 PRSS3 TPD52 PRDX2 HLA-DMB LIMS1 REC8 FST
HSPA4 EPS8 GGH PLPPR1 ZC3H15 MAN2A1 DYNLL1 LXN RGS16 JAG1 HIGD1A HSPH1 DHRS2 ITGA6 CPA3 DOCK9 ACSL4 PELI1 APOH UGT2B17 STC1 UNC45A MGAT2 CTNNAL1 CNN3

Decreased expression (250):
S100A9, SSBP2, AUTS2, S100A7, SRC, IGLL1, COPS7A, STAT3, TPM4, ADA, AKAP8, COG7, EMX2, TIMM22, PLIN3, FBN2, DNTT, HSPB1, RCAN1, EIF5A, HOXC10, NME4, CD81, XIC, LCN2,
TNFAIP3, KLK6, CRABP2, SELL, FIS1, RHOB, KRT6A, SLC5A6, TUBB2A, WDR7, PDZK1IP1, TMEM45A, CSTA, ENO2, TXNIP, PITPNC1, CAPNS1, MPPED2, LTA4H, HLA-B, DENND2B, PNMA8A, ZNF394, HLA-F, S100A12,
ECHDC2, CD177, LYPD3, NDRG1, ELANE, AZU1, PI3, CUX1, NUCB1, ZMAT3, CST7, MAL, SPRR1B, GPC4, MLF2, TRIP6, TRAF1, PRMT1, FAR2, LAMP3, HACL2, SRPRA, GUSBP3, ATP2B4, AKAP12,
TSPO, BPGM, MACF1, EMP3, TPM2, IER2, PRSS21, NIP7, PER1, GPM6B, KRT16, ASCL1, DHRS3, MMP7, DIRAS3, DEFB1, PDZD2, BCL11A, LTBR, OGDHL, NEFH, CARMIL1, TARP, CD164, IFITM2,
MYO5A, GUCY1B1, HERC5, PRKCQ, PRR5, GLDC, RFNG, FTO, FPGS, PNRC1, KLK10, RSL1D1, QDPR, NOTCH3, PRTN3, SERPINB4, CERS6, GSTP1, S100A8, MAGT1, GET3, AKIRIN1, ABCG2, SLC1A3, AHI1,
SPRED2, PPFIBP1, FMO2, LTF, CLDN10, CLU, PCGF2, IFITM3, RELA, TUBB4B, GALNT14, FANCL, RNF130, PLBD1, PTGES, PTPRA, ITGB3, LYRM4, CTPS1, LY6D, SPRR3, NRIP3, HLA-A, ETFB, GALNT11,
CCDC86, OLR1, VKORC1, HIP1, GPI, RAB8A, HDLBP, CIAO3, RRBP1, JUND, ALOX5AP, P2RX4, NHP2, MPO, MARF1, FXYD5, TARBP1, ENG, ACOX2, ZNF432, IFITM1, TRAF3IP2, SLC35E1, SNCA, GANAB,
AP2M1, PCYOX1, TMEM214, SHFL, ZKSCAN1, FGFR3, DDX41, XAF1, CLIP2, KLF7, AGAP1, FAXDC2, GYPC, PHB2, RRAS, PMVK, POLR2I, RAPSN, SLC26A2, CYB561, PHACTR4, GPR183, EYA2, TMEM147, ATP9A,
CTSZ, AK4, LEPR, PUF60, ELAVL1, CAPG, ZIC1, PKD2, KLF9, RHCG, SLC39A8, FOXD1, PRL, NEBL, SMARCD2, TMED9, ADAMTS1, YARS1, NPM1, NOP53, CRYM, EFEMP2, GZMB, OGFOD1, ZNF136,
CD151, PACSIN3, RUSF1, TNFAIP8, CA12, POMGNT1, C19orf53, FAM30A, HLA-C, AFF1, NFKB1, KDELR3, ADAM12, ANKRD13C-DT, NPR3, LAIR1, CNPPD1, TBC1D9B, EIF4EBP1, TAGLN2, XYLT1, BMP6, SERPINB2, CPM, SEC14L2
